Organism: Homo sapiens
Source: Enrichr library HDSigDB Human 2021
Set type: gene signatures collected for Huntington's disease research
Resource: https://www.hdinhd.org/

Genes (10):
- LAPTM4B (lysosomal protein transmembrane 4 beta)
- IGHG3 (immunoglobulin heavy constant gamma 3 (G3m marker))
- FXN (frataxin)
- IGHG1 (immunoglobulin heavy constant gamma 1 (G1m marker))
- HLA-DQA2 (major histocompatibility complex, class II, DQ alpha 2)
- IGHM (immunoglobulin heavy constant mu)
- HLA-DQA1 (major histocompatibility complex, class II, DQ alpha 1)
- IGHG2 (immunoglobulin heavy constant gamma 2 (G2m marker))
- IGHG4 (immunoglobulin heavy constant gamma 4 (G4m marker))
- SLC12A8 (solute carrier family 12 member 8)

Gene list: Genes Down-Regulated In Friedreich Ataxia Markers In Lymphoblast Cells GSE5040
Study: GSE5040
